Organism: Homo sapiens
Source: Harmonizome dataset LINCS L1000 CMAP Chemical Perturbation Consensus Signatures
Set type: small molecule perturbation
Association: gene-small molecule associations by differential expression of gene following small molecule perturbation
Measurement: gene expression by L1000 assay

Increased expression (2):
COG7, GOLGA2P5

Decreased expression (8):
RPS4Y1, CASP10, EIF1AY, KDM5D, DDX3Y, NLGN4Y, ZFY, USP9Y

Gene set: EI1
